Organism: Homo sapiens
Source: Harmonizome dataset LINCS L1000 CMAP Signatures of Differentially Expressed Genes for Small Molecules
Set type: small molecule perturbation
Association: gene-small molecule associations by differential expression of gene following small molecule perturbation
Measurement: gene expression by L1000 assay

Increased expression (39):
- 1060P11.3
- AGR2 (anterior gradient 2, protein disulphide isomerase family member)
- CDKN1A (cyclin dependent kinase inhibitor 1A)
- CHAC1 (ChaC glutathione specific gamma-glutamylcyclotransferase 1)
- CRISPLD2 (cysteine rich secretory protein LCCL domain containing 2)
- CRYBG1 (crystallin beta-gamma domain containing 1)
- DDIT4 (DNA damage inducible transcript 4)
- DKK1 (dickkopf Wnt signaling pathway inhibitor 1)
- E2F2 (E2F transcription factor 2)
- EFEMP1 (EGF-like fibulin extracellular matrix protein 1)
- EIF5A (eukaryotic translation initiation factor 5A)
- EPB41L3 (erythrocyte membrane protein band 4.1 like 3)
- FABP4 (fatty acid binding protein 4)
- FOSL1 (FOS like 1, AP-1 transcription factor subunit)
- GAL (galanin and GMAP prepropeptide)
- GNA11 (G protein subunit alpha 11)
- H2BC8 (H2B clustered histone 8)
- ITGA6 (integrin subunit alpha 6)
- KRT16 (keratin 16)
- KRT17 (keratin 17)
- KRT6A (keratin 6A)
- KRT6B (keratin 6B)
- MAP1B (microtubule associated protein 1B)
- MT1M (metallothionein 1M)
- PIGB (phosphatidylinositol glycan anchor biosynthesis class B)
- PLAC8 (placenta associated 8)
- PLSCR3 (phospholipid scramblase 3)
- PTPRC (protein tyrosine phosphatase receptor type C)
- RPS11 (ribosomal protein S11)
- SERPINB5 (serpin family B member 5)
- SLC38A1 (solute carrier family 38 member 1)
- SPRR1A (small proline rich protein 1A)
- SRPX (sushi repeat containing protein X-linked)
- TFAP2A (transcription factor AP-2 alpha)
- TFF1 (trefoil factor 1)
- TMEM97 (transmembrane protein 97)
- VAMP8 (vesicle associated membrane protein 8)
- VCAN (versican)
- WASF3 (WASP family member 3)

Decreased expression (51):
- A2M (alpha-2-macroglobulin)
- APOC1 (apolipoprotein C1)
- BTG3 (BTG anti-proliferation factor 3)
- CADM1 (cell adhesion molecule 1)
- CALR (calreticulin)
- CCL20 (C-C motif chemokine ligand 20)
- CD200 (CD200 molecule)
- CD74 (CD74 molecule)
- CGRRF1 (cell growth regulator with ring finger domain 1)
- COL1A2 (collagen type I alpha 2 chain)
- COX7A1 (cytochrome c oxidase subunit 7A1)
- CPQ (carboxypeptidase Q)
- DMD (dystrophin)
- DNAJB6 (DnaJ heat shock protein family (Hsp40) member B6)
- DOCK4 (dedicator of cytokinesis 4)
- EIF4G1 (eukaryotic translation initiation factor 4 gamma 1)
- EPHX1 (epoxide hydrolase 1)
- ESR1 (estrogen receptor 1)
- GLUL (glutamate-ammonia ligase)
- GPNMB (glycoprotein nmb)
- GUSBP3 (GUSB pseudogene 3)
- IGFBP3 (insulin like growth factor binding protein 3)
- IGFBP5 (insulin like growth factor binding protein 5)
- IGFBP7 (insulin like growth factor binding protein 7)
- IL1R1 (interleukin 1 receptor type 1)
- ITM2A (integral membrane protein 2A)
- KCNMA1 (potassium calcium-activated channel subfamily M alpha 1)
- LGALS3 (galectin 3)
- LTF (lactotransferrin)
- MAF (MAF bZIP transcription factor)
- MERTK (MER proto-oncogene, tyrosine kinase)
- MXRA7 (matrix remodeling associated 7)
- NIPSNAP2 (nipsnap homolog 2)
- NR1H2 (nuclear receptor subfamily 1 group H member 2)
- PCP4 (Purkinje cell protein 4)
- PDLIM1 (PDZ and LIM domain 1)
- PTN (pleiotrophin)
- RNASE4 (ribonuclease A family member 4)
- SCGB1D2 (secretoglobin family 1D member 2)
- SCGB2A1 (secretoglobin family 2A member 1)
- SDC2 (syndecan 2)
- SELENOP (selenoprotein P)
- SERPINA1 (serpin family A member 1)
- SPARC (secreted protein acidic and cysteine rich)
- STAR (steroidogenic acute regulatory protein)
- SUZ12 (SUZ12 polycomb repressive complex 2 subunit)
- TCTN1 (tectonic family member 1)
- TLR4 (toll like receptor 4)
- TREM1 (triggering receptor expressed on myeloid cells 1)
- WFDC2 (WAP four-disulfide core domain 2)
- WT1 (WT1 transcription factor)

Gene set: BRD-K70511574_sunitinib_MCF7_24_h_0.04_um
